Set: ML-323
Species: Homo sapiens
Database: Harmonizome dataset DeepCoverMOA Drug Mechanisms of Action
Link: https://pubchem.ncbi.nlm.nih.gov/compound/60167849
Set type: drug perturbation
Association: gene-small molecule associations by differential expression of gene following small molecule perturbation
Measurement: protein expression by mass spectrometry

High expression (100):
- HMCN1 (hemicentin 1)
- TCP11L1 (t-complex 11 like 1)
- SBSN (suprabasin)
- FRMPD3 (FERM and PDZ domain containing 3)
- CYP24A1 (cytochrome P450 family 24 subfamily A member 1)
- ATP6V0D1 (ATPase H+ transporting V0 subunit d1)
- SIRT3 (sirtuin 3)
- ZG16B (zymogen granule protein 16B)
- NKD2 (NKD inhibitor of Wnt signaling pathway 2)
- CDC37L1 (cell division cycle 37 like 1, HSP90 cochaperone)
- MARK4 (microtubule affinity regulating kinase 4)
- TMUB1 (transmembrane and ubiquitin like domain containing 1)
- COPZ1 (coat protein complex I subunit zeta 1)
- MIS12 (MIS12 kinetochore complex component)
- COMMD5 (COMM domain containing 5)
- KATNIP (katanin interacting protein)
- PPARGC1B (PPARG coactivator 1 beta)
- TYMP (thymidine phosphorylase)
- PIP (prolactin induced protein)
- PLIN2 (perilipin 2)
- COPS4 (COP9 signalosome subunit 4)
- ANTKMT (adenine nucleotide translocase lysine methyltransferase)
- RNF185 (ring finger protein 185)
- SLC39A8 (solute carrier family 39 member 8)
- EHF (ETS homologous factor)
- NQO2 (N-ribosyldihydronicotinamide:quinone dehydrogenase 2)
- LIPT1 (lipoyltransferase 1)
- COMMD9 (COMM domain containing 9)
- EIF3K (eukaryotic translation initiation factor 3 subunit K)
- NEIL1 (nei like DNA glycosylase 1)
- SGSH (N-sulfoglucosamine sulfohydrolase)
- ECI1 (enoyl-CoA delta isomerase 1)
- HBA1 (hemoglobin subunit alpha 1)
- TNIP2 (TNFAIP3 interacting protein 2)
- DUSP7 (dual specificity phosphatase 7)
- PGLS (6-phosphogluconolactonase)
- FAT4 (FAT atypical cadherin 4)
- ACY1 (aminoacylase 1)
- USP1 (ubiquitin specific peptidase 1)
- DCAF6 (DDB1 and CUL4 associated factor 6)
- ANKRD13A (ankyrin repeat domain 13A)
- CSNK1G2 (casein kinase 1 gamma 2)
- B4GALT2 (beta-1,4-galactosyltransferase 2)
- COPE (coat protein complex I subunit epsilon)
- RIMOC1 (RAB7A interacting MON1-CCZ1 complex subunit 1)
- HINT3 (histidine triad nucleotide binding protein 3)
- SERBP1 (SERPINE1 mRNA binding protein 1)
- CLPP (caseinolytic mitochondrial matrix peptidase proteolytic subunit)
- AMOT (angiomotin)
- AZGP1 (alpha-2-glycoprotein 1, zinc-binding)
- HAUS7 (HAUS augmin like complex subunit 7)
- ZNF446 (zinc finger protein 446)
- LYPLA1 (lysophospholipase 1)
- BORCS5 (BLOC-1 related complex subunit 5)
- VGF (VGF nerve growth factor inducible)
- TSKU (tsukushi, small leucine rich proteoglycan)
- HAUS4 (HAUS augmin like complex subunit 4)
- MFSD8 (major facilitator superfamily domain containing 8)
- UXT (ubiquitously expressed prefoldin like chaperone)
- COMMD8 (COMM domain containing 8)
- HMGCS1 (3-hydroxy-3-methylglutaryl-CoA synthase 1)
- KLHL22 (kelch like family member 22)
- PDCD2L (programmed cell death 2 like)
- CABLES2 (Cdk5 and Abl enzyme substrate 2)
- MTX3 (metaxin 3)
- PABPN1 (poly(A) binding protein nuclear 1)
- KLHL20 (kelch like family member 20)
- HDAC8 (histone deacetylase 8)
- SLC71A2 (solute carrier family 71 member 2)
- BBS10 (Bardet-Biedl syndrome 10)
- NUTF2 (nuclear transport factor 2)
- GZF1 (GDNF inducible zinc finger protein 1)
- IRX4 (iroquois homeobox 4)
- CKM (creatine kinase, M-type)
- EPS15 (epidermal growth factor receptor pathway substrate 15)
- HAUS1 (HAUS augmin like complex subunit 1)
- C5 (complement C5)
- BCL2L13 (BCL2 like 13)
- COMMD3 (COMM domain containing 3)
- APOBEC3D (apolipoprotein B mRNA editing enzyme catalytic subunit 3D)
- PLAU (plasminogen activator, urokinase)
- SUMF2 (sulfatase modifying factor 2)
- GDF15 (growth differentiation factor 15)
- MSL3B (MSL complex subunit 3B)
- PLEKHG5 (pleckstrin homology and RhoGEF domain containing G5)
- NFKBIA (NFKB inhibitor alpha)
- ARL4A (ARF like GTPase 4A)
- CYP27B1 (cytochrome P450 family 27 subfamily B member 1)
- NIBAN1 (niban apoptosis regulator 1)
- MIF4GD (MIF4G domain containing)
- DOP1A (DOP1 leucine zipper like protein A)
- TREX1 (three prime repair exonuclease 1)
- RAB3IP (RAB3A interacting protein)
- ALDH1A1 (aldehyde dehydrogenase 1 family member A1)
- COPS8 (COP9 signalosome subunit 8)
- CRELD1 (CRELD disulfide isomerase 1)
- ITFG1 (integrin alpha FG-GAP repeat containing 1)
- VPS37A (VPS37A subunit of ESCRT-I)
- DIP2C (DIP2 acetate--CoA ligase C (putative))
- ABHD11 (abhydrolase domain containing 11)

Low expression (99):
- ENO1 (enolase 1)
- SLC2A13 (solute carrier family 2 member 13)
- POLR1H (RNA polymerase I subunit H)
- CD55 (CD55 molecule (Cromer blood group))
- FZD7 (frizzled class receptor 7)
- PTPRD (protein tyrosine phosphatase receptor type D)
- PPIE (peptidylprolyl isomerase E)
- CD40 (CD40 molecule)
- TWSG1 (twisted gastrulation BMP signaling modulator 1)
- IGFBP2 (insulin like growth factor binding protein 2)
- H1-2 (H1.2 linker histone, cluster member)
- ZXDC (ZXD family zinc finger C)
- C1orf52 (chromosome 1 open reading frame 52)
- PLPP3 (phospholipid phosphatase 3)
- JPT2 (Jupiter microtubule associated homolog 2)
- COX19 (cytochrome c oxidase assembly factor COX19)
- SPTA1 (spectrin alpha, erythrocytic 1)
- SLC44A2 (solute carrier family 44 member 2 (CTL2 blood group))
- MT1F (metallothionein 1F)
- FABP5 (fatty acid binding protein 5)
- ZNF689 (zinc finger protein 689)
- RPL29 (ribosomal protein L29)
- RPL37 (ribosomal protein L37)
- FUBP1 (far upstream element binding protein 1)
- OTX1 (orthodenticle homeobox 1)
- H2AC18 (H2A clustered histone 18)
- DKK1 (dickkopf Wnt signaling pathway inhibitor 1)
- NDUFS6 (NADH:ubiquinone oxidoreductase subunit S6)
- HCFC2 (host cell factor C2)
- CKS2 (CDC28 protein kinase regulatory subunit 2)
- FMNL3 (formin like 3)
- SDHAF4 (succinate dehydrogenase complex assembly factor 4)
- MAX (MYC associated transcriptional regulator X)
- CNPY2 (canopy FGF signaling regulator 2)
- FAU (FAU ubiquitin like and ribosomal protein S30 fusion)
- ZNF320 (zinc finger protein 320)
- CELSR1 (cadherin EGF LAG seven-pass G-type receptor 1)
- ADAMTS7 (ADAM metallopeptidase with thrombospondin type 1 motif 7)
- ABCA12 (ATP binding cassette subfamily A member 12)
- CKS1B (CDC28 protein kinase regulatory subunit 1B)
- CD63 (CD63 molecule)
- PEBP1 (phosphatidylethanolamine binding protein 1)
- PYGO2 (pygopus family PHD finger 2)
- COA5 (cytochrome c oxidase assembly factor 5)
- RPIA (ribose 5-phosphate isomerase A)
- OSTM1 (osteoclastogenesis associated transmembrane protein 1)
- TTLL4 (tubulin tyrosine ligase like 4)
- NECTIN3 (nectin cell adhesion molecule 3)
- COA4 (cytochrome c oxidase assembly factor 4 homolog)
- FAM117B (family with sequence similarity 117 member B)
- TOR1AIP2 (torsin 1A interacting protein 2)
- CMC4 (C-X9-C motif containing 4)
- RPL22 (ribosomal protein L22)
- DERPC (DERPC proline and glycine rich nuclear protein)
- DRC9 (dynein regulatory complex subunit 9)
- CD9 (CD9 molecule)
- F11R (F11 receptor)
- FKBP1A (FKBP prolyl isomerase 1A)
- SNRPC (small nuclear ribonucleoprotein polypeptide C)
- RPS27A (ribosomal protein S27a)
- TBCA (tubulin folding cofactor A)
- PTTG1IP (PTTG1 interacting protein)
- SECISBP2L (SECIS binding protein 2 like)
- CCDC14 (coiled-coil domain containing 14)
- ZNF335 (zinc finger protein 335)
- RUBCN (rubicon autophagy regulator)
- MDK (midkine)
- RNF126 (ring finger protein 126)
- PSRC1 (proline and serine rich coiled-coil 1)
- NUDT12 (nudix hydrolase 12)
- PROSER3 (proline and serine rich 3)
- MYNN (myoneurin)
- PDXK (pyridoxal kinase)
- SF1 (splicing factor 1)
- MRPL34 (mitochondrial ribosomal protein L34)
- MT1L (metallothionein 1L (pseudogene))
- LLPH (LLP homolog, long-term synaptic facilitation factor)
- B4GALT7 (beta-1,4-galactosyltransferase 7)
- H1-10 (H1.10 linker histone)
- CCDC170 (coiled-coil domain containing 170)
- ZCCHC17 (zinc finger CCHC-type containing 17)
- SYPL1 (synaptophysin like 1)
- SNIP1 (Smad nuclear interacting protein 1)
- FN1 (fibronectin 1)
- PCLAF (PCNA clamp associated factor)
- SF3B4 (splicing factor 3b subunit 4)
- ZNF318 (zinc finger protein 318)
- TPM4 (tropomyosin 4)
- FYRD1 (FYRN and FYRC domains INO80 complex interactor 1)
- LTBR (lymphotoxin beta receptor)
- PRICKLE3 (prickle planar cell polarity protein 3)
- PPFIBP1 (PPFIB scaffold protein 1)
- DNLZ (DNL-type zinc finger)
- BKGD (beta-keto-L-gulonate decarboxylase)
- NRBF2 (nuclear receptor binding factor 2)
- CNBP (CCHC-type zinc finger nucleic acid binding protein)
- RP9 (RP9 pre-mRNA splicing factor)
- RPL36A (ribosomal protein L36a)
- CCAR2 (cell cycle and apoptosis regulator 2)
